GSE150679 CdCl2 F 42D Mm BulkRNAseq Liver
Homo sapiens, Enrichr library Diabetes Perturbations GEO 2022

Study: GSE150679
Set type: genes differentially expressed in disease samples or models against controls
Resource: https://appyters.maayanlab.cloud/#/Gene_Expression_T2D_Signatures

Up-regulated or higher (155):
MAMDC2, DCT, PSMD13, GPRC5A, PSMA5, ODC1, RPS12, DPEP1, HDX, SPIDR, CHRDL1, STEAP4, CLEC14A, KLHL28, SQLE, DDR1, DHRS13, SLC41A2, CD226, RPS7, TRMT61A, GGH, ADM, CYP17A1, CCDC126,
MDH1, PHOSPHO1, TSPAN6, GIMD1, YARS2, DNAJC24, ACOT1, CTSS, PCDHGA8, ATP1A1, B3GNT9, NGFR, HSPA5, C1QTNF7, PTPRT, LRP11, SH3BP4, DNAJB9, KCNIP4, GOLT1A, ZBED6, MOGAT1, TSPAN8, IGFBP7, PRDX1,
NUP62CL, MMP2, DPYS, PCCA, TUSC3, SPCS1, INHBB, HSPH1, CSTB, CYP39A1, LY6D, SUOX, FAM131C, PDF, RSPH4A, AHSG, EIF4EBP2, CCDC85C, HSPA1A, HTRA1, ATXN10, PCDHGC3, PRKAR2B, DERL3, CNTF,
RPL23A, TRIM17, LUM, SF3B6, PCP2, HMOX1, HSPA1B, ALOX5AP, SAA1, C1QTNF1, GBP2, KCNK1, CMSS1, A1BG, RRAGA, QPCT, TAF9B, HEPH, UGT3A2, HSD3B1, PDIA6, SUGCT, PMAIP1, MROH6, ATIC,
BSPRY, GFAP, RNF130, BMP6, ITM2C, SLPI, FBLN5, ART4, MBOAT1, SLC28A2, OSTC, KLHL11, PRR16, SNTB1, ECT2, C1QC, CXCL14, LTF, ARL11, SLC15A2, SULT2A1, NUBPL, GAL3ST4, TREML4, PPP2R2B,
TMEM45B, PRSS23, SNRPB, NID1, PTGER3, CWC22, POLR2M, PPP2CB, CLIC3, CRELD2, PRELP, NDUFA12, PANX1, NUDT15, HPDL, ALG10B, RASL11A, RTN4, APOM, CCR10, BMP5, GDF10, LRCH4, PTAR1, ESRRB,
ONECUT1, RCAN2, OGN, PM20D2, SLC34A2
